Organism: Homo sapiens
Source: Enrichr library LINCS L1000 Chem Pert
Set type: genes differentially expressed after treatment with a drug or compound
Resource: https://clue.io/

Up-regulated or higher (96):
ABCD3, ADGRE5, AGRN, AGTR1, AGTR2, ANGEL2, APLNR, AREG, ARHGAP19, ARHGAP22, ATP2B3, ATP6V0C, ATXN10, BRD3OS, BTF3P11, CATSPERG, CCND2, CCR9, CD24, CD40, CDC14B, CEP76, CHD7, CRLF1, CTSS,
CTSZ, CYLD, CYP2A7P1, CYP2E1, DCAF11, DHRS2, DIPK1A, DNMT1, DPYSL4, EHBP1, EN1, ENTREP3, EPHX2, ERG, FOXC2, FRMPD1, GRM5, HADHA, HSPG2, HTR5A, HUNK, HUS1, IDH3A, IFNAR1, IFT122,
IFT74, IL17RC, IMPG1, INO80B, IPO9, ITGA4, JAG2, KAT8, KCNAB1, KIR3DL1, KLK8, MYO1F, NFIL3, NPAS1, NPEPL1, NPHS2, NRIP3, NRP1, NRXN2, OSBPL7, P2RY14, P2RY2, PKLR, PLCE1, PLSCR1,
POGLUT2, PPIA, PPP1CA, PPP1CC, PSG3, PTMA, PVALB, PVR, RBCK1, REEP4, RELB, RNMT, RPA1, SFRP1, SMYD3, SOX11, TFDP2, TMEM258, ULK2, WNT7A, WSB2

Down-regulated or lower (78):
AAGAB, ABHD5, ACRV1, ADRA1A, AKR1C1, ANO10, AQP1, ARFIP1, ARMH3, ASB4, ASXL2, ATN1, ATP2B2, ATP2B3, ATP2C1, ATP6V0E1, AUP1, B4GALT3, BLVRA, BTC, BUB1, CCHCR1, CD320, CDC14B, CDK17,
CEP164, CEP290, CETN2, CFLAR, CLPP, CYP3A43, DENND3, DOK2, DPP6, DUSP7, ELK1, ENPP1, EPB41L1, ESS2, EYA2, FBN1, GABBR2, GIT2, GOLGA1, GOSR2, GRB10, GYG2, HLA-DRA, HSD17B12, IKBKB,
INF2, KCTD5, KLC2, KLHDC10, LHX2, LMO4, LST1, MTMR1, NALF2, NET1, NFIB, NUP153, OTUB1, PAIP1, PPP1R17, RAB11FIP2, RPL39L, RPP38, SPIDR, ST6GAL1, STK10, TMEM230, TNFSF13, VIPAS39, WDR83OS,
WNT6, YWHAE, ZNF443

Set: CPC006 WSUDLCL2 6H-abt-751-10.0
